CPC017 HT29 6H-tws119-10.0
Homo sapiens, Enrichr library LINCS L1000 Chem Pert

Set type: genes differentially expressed after treatment with a drug or compound
Resource: https://clue.io/

Up-regulated or higher (23):
- ABHD2 (abhydrolase domain containing 2, acylglycerol lipase)
- ADRA1A (adrenoceptor alpha 1A)
- AGXT (alanine--glyoxylate aminotransferase)
- ALDH18A1 (aldehyde dehydrogenase 18 family member A1)
- APMAP (adipocyte plasma membrane associated protein)
- BBIP1 (BBSome interacting protein 1)
- C6orf62 (chromosome 6 open reading frame 62)
- CD7 (CD7 molecule)
- CDC14B (cell division cycle 14B)
- DSP (desmoplakin)
- DYNC1LI2 (dynein cytoplasmic 1 light intermediate chain 2)
- ELK4 (ETS transcription factor ELK4)
- ENPP1 (ectonucleotide pyrophosphatase/phosphodiesterase 1)
- H2AC11 (H2A clustered histone 11)
- HLA-DRA (major histocompatibility complex, class II, DR alpha)
- MLNR (motilin receptor)
- NR0B1 (nuclear receptor subfamily 0 group B member 1)
- NR0B2 (nuclear receptor subfamily 0 group B member 2)
- NRP1 (neuropilin 1)
- OXCT1 (3-oxoacid CoA-transferase 1)
- PRPH (peripherin)
- RPN1 (ribophorin I)
- TMEM230 (transmembrane protein 230)

Down-regulated or lower (49):
- ABCA4 (ATP binding cassette subfamily A member 4)
- ADAMTS7 (ADAM metallopeptidase with thrombospondin type 1 motif 7)
- AKR1C1 (aldo-keto reductase family 1 member C1)
- ALX3 (ALX homeobox 3)
- AMDHD2 (amidohydrolase domain containing 2)
- ANKRA2 (ankyrin repeat family A member 2)
- APEH (acylaminoacyl-peptide hydrolase)
- ARID1A (AT-rich interaction domain 1A)
- ARPP19 (cAMP regulated phosphoprotein 19)
- ASMT (acetylserotonin O-methyltransferase)
- ATP2C1 (ATPase secretory pathway Ca2+ transporting 1)
- ATP5F1D (ATP synthase F1 subunit delta)
- BNC2 (basonuclin zinc finger protein 2)
- BZW1 (basic leucine zipper and W2 domains 1)
- CA4 (carbonic anhydrase 4)
- CARMIL1 (capping protein regulator and myosin 1 linker 1)
- CCL5 (C-C motif chemokine ligand 5)
- CDC40 (cell division cycle 40)
- CLCA2 (chloride channel accessory 2)
- CRIM1 (cysteine rich transmembrane BMP regulator 1)
- CYP4A11 (cytochrome P450 family 4 subfamily A member 11)
- DDIT4 (DNA damage inducible transcript 4)
- DKK3 (dickkopf Wnt signaling pathway inhibitor 3)
- DPF2 (double PHD fingers 2)
- EFCAB11 (EF-hand calcium binding domain 11)
- EHMT1 (euchromatic histone lysine methyltransferase 1)
- EIF1AX (eukaryotic translation initiation factor 1A X-linked)
- EPAS1 (endothelial PAS domain protein 1)
- FAT1 (FAT atypical cadherin 1)
- GATA3 (GATA binding protein 3)
- GJB3 (gap junction protein beta 3)
- GNA11 (G protein subunit alpha 11)
- GPR22 (G protein-coupled receptor 22)
- HDAC6 (histone deacetylase 6)
- HEMK1 (HemK methyltransferase 1, mitochondrial release factors N(5)-glutamine)
- KAT6A (lysine acetyltransferase 6A)
- MCTP1 (multiple C2 and transmembrane domain containing 1)
- NMT1 (N-myristoyltransferase 1)
- NOS3 (nitric oxide synthase 3)
- NPR2 (natriuretic peptide receptor 2)
- NPRL2 (NPR2 like, GATOR1 complex subunit)
- NRAS (NRAS proto-oncogene, GTPase)
- OGFRL1 (opioid growth factor receptor like 1)
- PARP1 (poly(ADP-ribose) polymerase 1)
- RAC2 (Rac family small GTPase 2)
- SH3BP5 (SH3 domain binding protein 5)
- SMNDC1 (survival motor neuron domain containing 1)
- TCERG1 (transcription elongation regulator 1)
- TLE6 (TLE family member 6, subcortical maternal complex member)
